Perturbed factor: TCEA1 (DataSet_03_266)
Species: Homo sapiens
Database: KnockTF
Method: differential expression after knockdown or knockout of a transcription factor or cofactor; direction is not given

Most changed genes, in the source's order (500):
SAMD9, IFI44L, CMPK2, IFIT3, PSMB8, IFI44, AGR3, BST2, OAS2, IFI27, LAMP3, IFIT1, IFIT2, PSMB9, HERC5, ABCA12, UBE2L6, FGF13, DDX60, TRANK1, SCUBE2, SHFL, COL3A1, HMCN1, BATF2,
NMI, SYBU, TRIM22, USP18, ELAPOR1, OAS1, IFITM1, PARP12, MX2, MX1, S100P, SLC2A10, KLK11, XAF1, TAP1, LGALS3BP, OAS3, CSTA, IFI6, FAS, CALCR, H3C2, MUCL1, RTP4, TRIM21,
ERRFI1, IFIT5, GIMAP2, DSCR8, UBE2E2, COL5A2, ISG15, FOXI1, C14orf132, CEACAM6, PARP9, SP110, GALNT7, HLA-B, RIGI, TFF3, GBP3, PLCB4, NTN4, HLA-A, CCDC83, PKIB, ATP6V0A4, STAT1, KLF4,
UPK3A, ASCL1, SLITRK6, RSAD2, SIDT1, AGR2, HLA-C, CCL5, OASL, H2BC17, PMAIP1, SAMHD1, GMPR, TNFSF10, FAT1, PAPSS2, CALB2, FHL1, SCIN, DDX60L, CEACAM5, BMP5, PKIA, ISG20, RLN2,
CA2, ZNFX1, HOTAIR, MUC1, NLRC5, IRF7, SH3BGRL, UGDH, TMEM140, MACC1, PLSCR1, KRT23, IFI35, VRTN, SLPI, MVP, DUSP5, LOXL1, DTX3L, SPRR1B, TAP2, KCNF1, ARNT2, SOX9, APOL3,
H2BC4, H2BC11, CDA, TIMP2, OPTN, ARRDC4, PARP14, CCR1, RDX, CDCA7L, CYP1B1, CHAC1, UGT2B15, CDH18, MAP4K3, MOV10, SP100, CPE, MEIS2, ITM2A, HERC6, IRF2, VAT1L, ST3GAL5, PRICKLE2,
JSRP1, HAPLN1, PLIN2, CCR3, BLNK, VAV3, CAPN8, IFITM3, IGF1R, IFIH1, TM4SF1, IFITM2, H2BC21, SNX8, TDRD7, ULBP2, CRISP3, EIF2AK2, ADRA2A, HLA-F, GCHFR, RAMP3, NFKBIZ, SOD2, RIT1,
CES1P1, RBM43, NEIL2, OPHN1, CLK1, BIRC7, NAT1, CALML5, TPK1, ATP8B2, CCDC92, GLRA3, PXDN, C5, S100A16, MED15, TP53INP2, RASGRP1, SLC16A14, GBP1, C1orf174, FZD6, ZNF658, NPY1R, PLAT,
MAP3K14, C3orf52, C6orf141, RNF166, CASP7, HSH2D, B3GALNT1, CELSR2, H4C8, RNF149, CORO7, COBL, AMIGO2, ZNRF3, EVL, PADI3, ST6GALNAC2, SLC1A1, MLKL, BAX, DLST, MB, DRAM1, PAK1IP1, FSHB,
ARMC5, FILIP1L, ZNF124, H4C11, GLI1, LXN, GPX8, RAB30, CHCHD6, EAF1, PHF12, SULF1, MMP13, HMOX1, SYTL1, AREG, TMEM87B, FLNC, S100A14, RAP2C, PHACTR4, MYD88, CDH15, AKR1C3, ADORA2B,
DRC7, SLC9A7, PBX4, ADA, PCDH8, LDAF1, PCP4, H2AC6, SOX2, ERP27, MEST, KLHDC7B, EGR3, FXYD7, SERPINA1, UTP18, CYFIP2, WIPI1, NR1D2, NRIP1, IQCF2, HLA-G, SETBP1, SMAD1, MALL,
HPDL, PDE1A, TRIM5, STC1, ANXA1, SGPP2, CTHRC1, ZDHHC23, MAP2, ERC2, CORO2A, ID2, OTOP2, FEM1C, CSGALNACT1, ARL13B, GPAT3, CNOT12, WWC2, LIAS, NELL2, RAB38, RPL27A, MEIS1, ASTN2,
CLIC3, ZNF256, CXCL12, TAS2R3, FAR1, PDZK1, INPP5E, LGALS9, H3C7, TFF1, ADAR, CTSC, TMEM45A, ITLN1, PGLYRP2, TCF15, PHF11, OR51B6, GPR137C, KIAA0040, MAPK8IP1, CUEDC1, TMC1, NRN1, GPRC5B,
SPATA18, SH2D4A, CEP120, CLCN6, HMGN5, FOXJ1, SHISA5, PRIM2, OR5K1, SASH1, HAND2, RAB39B, HECTD1, HOMER1, SEPTIN1, SCARB2, RETN, RPPH1, MPPED2, FAM169BP, CDKN1A, TRPC1, HCP5, ADGRG1, RND3,
PYGL, CLSTN2, RFXAP, CXCL14, LSM2, CCDC88B, LOC155060, CCDC68, FOLR1, RNF19B, COL4A6, TYRP1, PITPNB, CDC25B, UBE2T, CENPV, ACAP3, KRT9, RRP9, NDUFAF2, STK36, EIF6, CALCOCO1, GRHL3, GRB14,
SEMA6C, FUT5, USP20, MBOAT1, CALM1, OR6A2, MATN3, COL9A3, FPGT, KRT3, HOXA1, WTIP, MBNL3, STT3A, GFRA1, TOMM40, CCNB3, CRKL, LOXHD1, EML1, GOLPH3L, CAPN2, SEPT5-GP1BB, PAFAH2, SFMBT2,
RPTOR, UBE2E3, LYAR, HINT3, ANKRD33B, OR3A3, GPR143, ZNF436, SSC4D, ZC3HAV1, DUSP10, APOD, PLPP1, HLA-J, SIX6, PRRG2, RTN4R, CCDC191, GNGT2, BTN3A2, ROBO3, C3P1, SLC41A2, PABPN1, NTHL1,
PLXNB3, REXO1, THOP1, EFR3A, NT5M, PIAS3, FGL1, MPIG6B, PPARG, C1orf226, ARHGEF4, PLS1, PNPT1, SDC1, MIXL1, DSPP, SPDYE2, RHOBTB1, STH, IL15, H1-2, ADCY6, COLQ, TMEM61, C3,
PTGES, KRCC1, CASKIN2, EEF1D, PGAM5, NDUFS6, NBPF4, FRMD3, ANKRD36B, FAM171A1, IFT70B, POLQ, LOC100128239, CD59, WHRN, ZHX1, NR4A2, DDN, FIRRM, CAMK1, ABHD15, TBC1D23, C1QTNF6, ARHGEF38, AZU1,
EME2, COXFA4L3, FSIP1, SERPINA3, BNIP3L, CFAP418, ISLR2, MRPL11, GSTM3, ACTRT2, HS3ST3A1, EOMES, NUCB2, MYSM1, GNA14, EDN1, IRF1, CTSH, DPYD, BAK1, B9D2, IFT70A, IL20, SLC35A5, UBQLNL
